Fenofibrate-215 mg/kg in Corn Oil-Rat-Liver-0.25d
Rattus norvegicus, Enrichr library DrugMatrix

Set type: genes differentially expressed in rat or human cells and tissues after a compound
Resource: https://ntp.niehs.nih.gov/drugmatrix/

Up-regulated or higher (311):
Pigr Ppif Pdk4 Pfdn1 Atp5po Polr2g Grpel1 Hmgcr Pef1 Marchf6 Gadd45a Erlin1 Bfar C5h1orf50 Acadvl Slc25a25 Calm2 Atp5mc3 Crat Fads2 Bud31 Timm13 Serpina3c Acox1 Chkb
Dnajc15 Hspe1 Clk4 Cyp17a1 Slc25a30 Prdx2 Msrb1 Pitpnb Mecr Msmo1 Higd1a Hsd17b2 Apeh Cidea Bltp1 LOC120102456 Cd63 Tat Rpl6 Bbs2 Trap1 Cipc Ldha Ppcs Acbd6
Hacl1 Alad Timm23 Ltn1 Ccl6 Gstt3 Alas1 Ubl4a Serpina10 Hsd3b7 Fam98a Slc25a10 G0s2 Ttc1 Me1 Myo5b Eci3 Tp53i13 Plekhb1 Ndufa3 Pex5 Nedd8 Psmd6 St3gal6 Gnpnat1
Rdh16 Bri3 Slc22a5 Tmem256 Cib1 Rps19 Ap3m1 Dsp Timm10 Bet1 Acaa2 Cdc50a Cmbl Aldh3a2 Hadhb Bkgd Lactb2 Fads1 Tbca Cpt1b Mlycd Ehhadh Chd3 Nr1i2 Ftcd
Coq3 Ldhal1 Pfkfb1 Bzw1 Acadm Oplah Psme1 Psma6 Mterf4 Pex11a Fbxo21 Zfp354a Naxe Zfand6 Ndufb5 Cela1 Cpq Rpl12 Kgd4 Atp2b1 Pttg1ip Pnpla2 C1qc Fcna Hsd17b7
Atp5f1d Stt3b Acsl4 Bcar3 Babam2 Psma5 Slc2a2 Ephx2 Itpa Retsat Cideb Tyrobp Cox7b Vps29 Vnn1 Klf9 Eif2s2 Sult1e1 Hprt1 Sub1 Psmc1 Commd6 Ndufb8 Cyp2e1 Aig1
Ndufa5 Nbn Tmem126a Selenof Baat Acadl Bcap31 Eif2s1 Atad3a Eif4a1 Fcgrt Rnf128 Ndufb11 Nudt7 Atp5pb Adipor2 Apcs Acat1 Adh1c Ces1c Enpp2 Tprg1l Rpl32 Eif5 Mrpl17
Tspan12 Dnaja2 Dram2 Trir Gtf2b Snw1 Echdc2 Decr1 Phb2 Lrp1 Mpc1 Glyatl2 Hspa8 Ahcy UGT1A6 Rps10 Tpp1 Orm1 Selenow Mtarc1 Fam76a Psma4 Tmt1a Klf15 Cdo1
Adh7 Exosc5 Rnls Akr1c14 Hsd17b6 Gys2 Ran Plg Cbr4 Mpnd Pnp Rpl10a Nr0b2 Serp1 Actl6a Tcp1 Slc22a7 Slc6a13 Gsta3 Slc16a1 Anpep Ppp1cb Fabp7 Slc12a2 Plk2
Baz1a Tmem97 Cpt1a Pkp2 Ctsf Cox14 RGD1565157 Tmem43 RGD1564906 Slc4a4 Adtrp Mrpl16 Pccb Tmem82 Mvd Hectd1 Hadh Phpt1 Unc50 Pgrmc2 Dhdds Uxt Txnip Ripk4 Pop5
C18h18orf32 Nit2 Abcd3 Hexa Vdac2 RGD1563521 Btf3 Fmo1 Slc25a20 Itih4 Tmem14c Slc25a33 Rps6 Pxmp4 Apoe Rraga Acsl1 Nae1 Apoa2 C5l1 Tfrc Egfr Rheb Cept1 Cpt2
Gpat4 Pmvk Sc5d Acaa1b Minpp1 Usp2 Arhgap21 Urah Sorbs1 Spp2 Ctss Pgcka1 Cstb Pon1 Tsku Sar1b Tfam Serpina11 Mcrip2 Idi1 Cisd3 Enc1 Cbs Rps15 Dcxr
Cfap126 CES5 Selenop Mrps23 Bola1 Per1 Aif1 Crot Dnajb9 Parl Tm4sf4

Down-regulated or lower (289):
Aadat, Abcb11, Abcc6, Acox2, Acp2, Adora3, Adra1b, Adss2, Ak2, Ak3, Akap4, Akr1a1, Akr1d1, Akr7a3, Alb, Aldh6a1, Amfr, Anapc11, Ang, Anp32a, Aox1, Apoa5, Arf5, Arhgef19, As3mt,
Asgr1, Asgr2, Asic3, Atp5f1a, Atp5f1c, Atp5mc1, Atp6ap2, Avpr1a, Azgp1, Banf1, Bckdhb, C13h1orf115, C1s, C2, C3, C4bpa, C9, Ca3, Calm3, Capn15, Carhsp1, Cavin3, Ccdc47, Cd302, Cd74,
Cdh1, Cfi, Churc1, Cisd1, Cldn3, Clp1, Clpx, Clta, Cmpk1, Cnppd1, Comt, Cp, Cpb2, Creg1, Ctdsp1, Cth, Ctsc, Cxcl12, Cxxc5, Cyb5a, Cycs, Cyp1a2, Cyp2a2, Cyp2c11, Cyp2c22,
Cyp2c6, Cyp2f4, Cyp3a18, Cyp3a23-3a1, Cyp4f6, Cyp51, Cyp7a1, Cyp8b1, Dapk1, Depp1, Dgat2, Dhrs3, Dhtkd1, Diaph1, Dlc1, Dmgdh, Dpys, Dstn, Dusp2, Ebpl, Eef1b2, Eef2, Ei24, Enpp3, Etf1,
Etfb, Ethe1, F10, Faap24, Fabp1, Fbp1, Fbxw5, Fetub, Fgb, G6pc1, Gamt, Gbe1, Gc, Gck, Gclm, Gdf15, Ghdc, Gldc, Glod5, Grhpr, Gsap, Gsr, Gsta2, Gucy1b2, Haao,
Hao2, Hibadh, Hmga2, Hnrnpm, Hp, Hrg, Hspa5, Ibsp, Id2, Immt, Inhbe, Insig2, Isca2, Itih3, Kank1, Kat2b, Katnbl1, Kcna2, Khk, Lamp2, Lcat, Lgals8, Lipc, LOC120101643, Manf,
Map2k5, Mbl1, Mgat3, Mgat4b, Mif, Mrfap1, Mrps5, Mrps7, Mxd4, Ndufs2, Ndufv2, Nipsnap3a, Nit1, Nlgn2, Nme2, Nme3, Nnt, Npm1, Nptxr, Nr1h4, Nr3c1, Nrep, Nt5e, Oaf, Os9,
Osgin1, P4hb, Pabir1, Pacc1, Park7, Pbld1, Pck1, Pdia3, Pdia4, Pecr, Perp, Pgap6, Pgrmc1, Pkdcc, Pklr, Pon2, Popdc2, Ppa1, Ppp1r3c, Ppp4r3a, Prdx1, Prelid1, Proc, Prph, Psme2,
Pts, Pxmp2, Pyroxd2, Qprt, Rab29, Rai14, Rarres2, Rbbp7, Rbm8a, Rbp1, Rcbtb2, Rcl1, RGD1561181, Rida, Rnase4, Rnf130, Rpl10, Rpl23, Rpl29, Rpl39, Rps17, Rps20, Rps3a, Rps8, Rpsa,
Rrp7a, RT1-Da, Sccpdh, Scp2, Sdc2, Sdf4, Sdhb, Serpina3m, Serpina3n, Serpind1, Serping1, Serpini2, Shfl, Shmt2, Sigmar1, Slc19a2, Slc22a18, Slc39a4, Slco2b1, Slpi, Smad5, Smco4, Smim14, Sparc, Spon2,
Ssna1, Ssr2, Ssr3, Stac3, Stard10, Stat3, Stbd1, Sult1a1, Sult2a1, Sumo3, Swi5, Sypl1, Tacr1, Tent2, Tgoln2, Tln2, Tmed2, Tmed9, Tmem150a, Tmem176a, Tmem205, Tns1, Tpt1, Tram1, Tsc22d1,
Tst, Tubb4b, Txn1, Ugdh, Ugp2, Ugt2b15, Upb1, Uqcrh, Vegfa, Vkorc1, Vps51, Vtn, Wbp1l, Zfp36l1
